# maprotiline-6676

Organism: Homo sapiens
Source: Harmonizome dataset CMAP Signatures of Differentially Expressed Genes for Small Molecules
Set type: small molecule perturbation
Association: gene-small molecule associations by differential expression of gene following small molecule perturbation
Measurement: gene expression by microarray

Increased expression (98):
IFNA16 KANSL1L SSX3 KCNAB1 RHEB SLCO2A1 NNMT GSN NUPR1 FGFBP1 ULBP1 CABP2 HRG SCD SLC24A1 PLD1 ADAMTS7 NR6A1 APOC1 FGF21 CASP1 NPAS1 RELB ICOSLG SLC67A1-AS
PPP1R16B DUOX2 SLC16A3 IL1RN BIK OR2B6 H2AC16 C8A HNF1B PCSK6 LRRK1 CDH20 SLC1A1 SDHB LDLR SCAND2P PIK3R3 SYNJ1 LOC100131510 CDHR2 KCNJ5 RMND5A TBXT TFEB NFX1
TRD EGR1 PLEKHM2 TUB KRT24 FBRS SEMA3G UBE2B SSX7 AGRN PPP1R15A IDS OGFR EPHB1 DENND3 RPA4 TAS2R10 VPS53 SCARB1 TAF6L RGS11 C3 DRD2 ING4 CLCN6
CFLAR MAGEA5P PDGFB UCP1 TNK1 PBX2 PKN2 HLA-DPA1 PLA2G5 ZBTB7A KLRD1 ATP6V0A1 INSIG1 CALD1 KLHL22 GDF2 PLIN2 GK BTG2 FRMD8 SPTB EPS15L1 IFIT2

Decreased expression (96):
- ACVR2B (activin A receptor type 2B)
- ADAM23 (ADAM metallopeptidase domain 23)
- AEN (apoptosis enhancing nuclease)
- AFF4 (ALF transcription elongation factor 4)
- ASPSCR1 (ASPSCR1 tether for SLC2A4, UBX domain containing)
- ATAD5 (ATPase family AAA domain containing 5)
- AXIN1 (axin 1)
- BFSP1 (beaded filament structural protein 1)
- BRINP2 (BMP/retinoic acid inducible neural specific 2)
- BTC (betacellulin)
- BTF3P11 (basic transcription factor 3 pseudogene 11)
- C9orf40 (chromosome 9 open reading frame 40)
- CAMTA2 (calmodulin binding transcription activator 2)
- CD82 (CD82 molecule)
- CEMIP (cell migration inducing hyaluronidase 1)
- CIDEC (cell death inducing DFFA like effector c)
- CISH (cytokine inducible SH2 containing protein)
- CPEB1 (cytoplasmic polyadenylation element binding protein 1)
- CPNE7 (copine 7)
- CPSF7 (cleavage and polyadenylation specific factor 7)
- CYP2J2 (cytochrome P450 family 2 subfamily J member 2)
- DNM3 (dynamin 3)
- DRC4 (dynein regulatory complex subunit 4)
- DSPP (dentin sialophosphoprotein)
- ERN2 (endoplasmic reticulum to nucleus signaling 2)
- EXD3 (exonuclease 3'-5' domain containing 3)
- EYA4 (EYA transcriptional coactivator and phosphatase 4)
- FAM86C1P (family with sequence similarity 86 member C1, pseudogene)
- FZD3 (frizzled class receptor 3)
- GABBR1 (gamma-aminobutyric acid type B receptor subunit 1)
- GALNT14 (polypeptide N-acetylgalactosaminyltransferase 14)
- GMPR (guanosine monophosphate reductase)
- GRAMD1C (GRAM domain containing 1C)
- H1-3 (H1.3 linker histone, cluster member)
- HDAC11 (histone deacetylase 11)
- HIVEP3 (HIVEP zinc finger 3)
- IFNA14 (interferon alpha 14)
- IL36RN (interleukin 36 receptor antagonist)
- IL4R (interleukin 4 receptor)
- INO80D (INO80 complex subunit D)
- ITGB7 (integrin subunit beta 7)
- KIRREL1 (kirre like nephrin family adhesion molecule 1)
- KRT37 (keratin 37)
- LMTK1 (lemur tail kinase 1)
- LOC202181
- LY6G6C (lymphocyte antigen 6 family member G6C)
- LYL1 (LYL1 basic helix-loop-helix family member)
- LZTR1 (leucine zipper like post translational regulator 1)
- MFGE8 (milk fat globule EGF and factor V/VIII domain containing)
- MON1B (MON1 vesicular trafficking associated B)
- NOCT (nocturnin)
- NPFFR1 (neuropeptide FF receptor 1)
- NRTN (neurturin)
- NT5M (5',3'-nucleotidase, mitochondrial)
- P2RY6 (pyrimidinergic receptor P2Y6)
- PACS1 (phosphofurin acidic cluster sorting protein 1)
- PDE6B (phosphodiesterase 6B)
- PID1 (phosphotyrosine interaction domain containing 1)
- PLEKHA6 (pleckstrin homology domain containing A6)
- PLEKHF1 (pleckstrin homology and FYVE domain containing 1)
- PLEKHO2 (pleckstrin homology domain containing O2)
- PODXL2 (podocalyxin like 2)
- PPP1R2C (PPP1R2 family member C)
- PSMB9 (proteasome 20S subunit beta 9)
- PTPRE (protein tyrosine phosphatase receptor type E)
- PXMP4 (peroxisomal membrane protein 4)
- REXO4 (RNA exonuclease 4)
- RFWD3 (ring finger and WD repeat domain 3)
- SCN1B (sodium voltage-gated channel beta subunit 1)
- SDC3 (syndecan 3)
- SEC61A2 (SEC61 translocon subunit alpha 2)
- SLC20A2 (solute carrier family 20 member 2)
- SLC5A5 (solute carrier family 5 member 5)
- SMYD5 (SMYD family member 5)
- SNORA21 (small nucleolar RNA, H/ACA box 21)
- SPINK5 (serine peptidase inhibitor Kazal type 5)
- SULT1B1 (sulfotransferase family 1B member 1)
- TAOK1 (TAO kinase 1)
- TESPA1 (thymocyte expressed, positive selection associated 1)
- TIMM50 (translocase of inner mitochondrial membrane 50)
- TMEM212 (transmembrane protein 212)
- TMSB15A (thymosin beta 15A)
- TNFRSF11A (TNF receptor superfamily member 11a)
- TRAPPC14 (trafficking protein particle complex subunit 14)
- WDR4 (WDR4 tRNA N7-guanosine methyltransferase non-catalytic subunit)
- XRCC3 (X-ray repair cross complementing 3)
- ZC2HC1C (zinc finger C2HC-type containing 1C)
- ZNF141 (zinc finger protein 141)
- ZNF219 (zinc finger protein 219)
- ZNF239 (zinc finger protein 239)
- ZNF254 (zinc finger protein 254)
- ZNF264 (zinc finger protein 264)
- ZNF276 (zinc finger protein 276)
- ZNF711 (ZFX family zinc finger ZNF711)
- ZNF768 (zinc finger protein 768)
- ZXDC (ZXD family zinc finger C)
